# LJP006 BT20 24H-geldanamycin-0.37

Organism: Homo sapiens
Source: Enrichr library LINCS L1000 Chem Pert
Set type: genes differentially expressed after treatment with a drug or compound
Resource: https://clue.io/

Up-regulated or higher (83):
GPATCH8 CA12 SPINK1 TMEM9B AFF1 DEFB1 PDE4D COL1A2 PLOD2 ALOX5AP HSPA4L GDPD5 PRR15L DCN PLIN2 GPC3 SELENOP SOD2 KLHDC10 CHPT1 PNMA8A RAPGEF2 LGALS8 ME1 CHI3L2
COX7A1 SERPINA5 NRIP3 ACSL1 HSPH1 MIA JMJD6 HSPA1A GLUL HSPA8 LOC390940 COL3A1 FOXJ3 MAGED1 CDK19 HSPA6 CXCL5 APOD S100A8 MAP1A SRGN GPR88 DNAJB1 HSP90AB1 PTN
ME2 IFITM1 ATP1B1 RNASE1 ENO2 SECISBP2L TXNIP HSPB8 HBB CRYAB FXR1 MLLT11 NPTX2 DLK1 JAM3 HBD CD163 SLC4A1 WASF3 SERPINA3 MFAP5 BPGM GALNT2 CD164 ENPP2
TREM1 HP TCN1 ZNF331 PTX3 SGCB BAG3 GPX3

Down-regulated or lower (69):
KLF4, PLAU, CD44, PNMA1, MRPS16, SRSF6, F3, CCN1, ID1, DDX17, FOSL1, DKK3, ALDH1A3, ITGA6, SETD6, ANXA4, ACOT9, DHFR, GFOD1, JCHAIN, ANXA1, ABCC3, WNT5A, IL17RB, IER3,
CBR3, DBI, SLC38A1, LGALS3, FLNB, SERPINE2, ANXA3, SCAND1, H2BC8, IFRD2, KLF6, SRSF7, PHLDA1, RBPMS, IER2, PNP, ABLIM1, CHRDL1, EIF5, ZFP36L2, TRIB3, LMO3, NPDC1, ATF3, ZFP36L1,
JUN, MARCKSL1, DUSP3, SDC1, SLC75A1, CDC45, CAB39, PAQR4, CARD10, TPM1, S100A7, RPL37A, PHLDA2, FGFBP1, SFN, GATA3, PMS1, AK4, THBS1
